LJP006 MCF7 24H-radicicol-1.11
Homo sapiens, Enrichr library LINCS L1000 Chem Pert

Set type: genes differentially expressed after treatment with a drug or compound
Resource: https://clue.io/

Up-regulated or higher (87):
- HMGCS1 (3-hydroxy-3-methylglutaryl-CoA synthase 1)
- HLA-E (major histocompatibility complex, class I, E)
- SH3GLB1 (SH3 domain containing GRB2 like, endophilin B1)
- DYNLRB1 (dynein light chain roadblock-type 1)
- PDHX (pyruvate dehydrogenase complex component X)
- HSPA8 (heat shock protein family A (Hsp70) member 8)
- QPRT (quinolinate phosphoribosyltransferase)
- SLC11A2 (solute carrier family 11 member 2)
- ABCC5 (ATP binding cassette subfamily C member 5)
- AFF1 (ALF transcription elongation factor 1)
- GABARAPL1 (GABA type A receptor associated protein like 1)
- CD163 (CD163 molecule)
- ADM (adrenomedullin)
- HSPA1A (heat shock protein family A (Hsp70) member 1A)
- BNIP3L (BCL2 interacting protein 3 like)
- TGM2 (transglutaminase 2)
- XCL1 (X-C motif chemokine ligand 1)
- C1QA (complement C1q A chain)
- EPAS1 (endothelial PAS domain protein 1)
- CRIM1 (cysteine rich transmembrane BMP regulator 1)
- RAP1GAP (RAP1 GTPase activating protein)
- CSRP2 (cysteine and glycine rich protein 2)
- P4HA2 (prolyl 4-hydroxylase subunit alpha 2)
- CGA (glycoprotein hormones, alpha polypeptide)
- RARRES1 (retinoic acid receptor responder 1)
- HSPB8 (heat shock protein family B (small) member 8)
- CAST (calpastatin)
- ABCB6 (ATP binding cassette subfamily B member 6 (LAN blood group))
- HBP1 (HMG-box transcription factor 1)
- C1QB (complement C1q B chain)
- FADS2 (fatty acid desaturase 2)
- NDRG1 (N-myc downstream regulated 1)
- UBXN7 (UBX domain protein 7)
- NPTX2 (neuronal pentraxin 2)
- GCLC (glutamate-cysteine ligase catalytic subunit)
- SECISBP2L (SECIS binding protein 2 like)
- TXNRD1 (thioredoxin reductase 1)
- TBX3 (T-box transcription factor 3)
- AKR1B10 (aldo-keto reductase family 1 member B10)
- PIR (pirin)
- DAB2 (DAB adaptor protein 2)
- FTH1 (ferritin heavy chain 1)
- CD99 (CD99 molecule (Xg blood group))
- IGF2BP3 (insulin like growth factor 2 mRNA binding protein 3)
- DNAJB4 (DnaJ heat shock protein family (Hsp40) member B4)
- PIK3R3 (phosphoinositide-3-kinase regulatory subunit 3)
- FEZ2 (fasciculation and elongation protein zeta 2)
- DDIT4 (DNA damage inducible transcript 4)
- HSP90B1 (heat shock protein 90 beta family member 1)
- TBL1X (transducin beta like 1 X-linked)
- HMOX1 (heme oxygenase 1)
- HGD (homogentisate 1,2-dioxygenase)
- P4HA1 (prolyl 4-hydroxylase subunit alpha 1)
- SDCBP (syndecan binding protein)
- MAFB (MAF bZIP transcription factor B)
- VAV3 (vav guanine nucleotide exchange factor 3)
- IL1R2 (interleukin 1 receptor type 2)
- KDM3A (lysine demethylase 3A)
- CCNG2 (cyclin G2)
- SORD (sorbitol dehydrogenase)
- SULT1A1 (sulfotransferase family 1A member 1)
- ME1 (malic enzyme 1)
- CRYZ (crystallin zeta)
- GZMA (granzyme A)
- GLUL (glutamate-ammonia ligase)
- STC1 (stanniocalcin 1)
- RALGDS (ral guanine nucleotide dissociation stimulator)
- AURKA (aurora kinase A)
- ANKMY2 (ankyrin repeat and MYND domain containing 2)
- AKR1C2 (aldo-keto reductase family 1 member C2)
- TFPI (tissue factor pathway inhibitor)
- UCHL1 (ubiquitin C-terminal hydrolase L1)
- SLC7A11 (solute carrier family 7 member 11)
- CREB3L2 (cAMP responsive element binding protein 3 like 2)
- TSKU (tsukushi, small leucine rich proteoglycan)
- MLLT11 (MLLT11 transcription factor 7 cofactor)
- SNAP23 (synaptosome associated protein 23)
- YPEL5 (yippee like 5)
- FXR1 (FMR1 autosomal homolog 1)
- ERBB2 (erb-b2 receptor tyrosine kinase 2)
- AKR1C1 (aldo-keto reductase family 1 member C1)
- EGF (epidermal growth factor)
- ABHD4 (abhydrolase domain containing 4, N-acyl phospholipase B)
- SERPINH1 (serpin family H member 1)
- ADAM10 (ADAM metallopeptidase domain 10)
- ADI1 (acireductone dioxygenase 1)
- FOXO4 (forkhead box O4)

Down-regulated or lower (103):
IFI44L, SFN, NXT1, LIG1, PRSS3, KLF4, SERPINE1, PHLDA2, ENO1, MCM4, PLSCR1, MLANA, PYCR1, FAM216A, CCNE2, TAGLN, RRM2, DTL, PNP, JPT1, FEN1, RANBP1, PRIM1, CDK4, RRS1,
LMNB1, TMEM109, NUP85, NOLC1, SLBP, TJP2, GINS2, KRT23, PHLDA1, NME1, JAG1, MELK, SMAD1, IFITM1, CSTA, EREG, DCT, GINS1, MGP, THBS1, CDC25A, CENPU, OLFM4, MCM7, TFF1,
INPP4B, LYSET, RBBP8, MCM6, SPINK1, LSM7, MBP, LIF, TFF3, DPH2, CDCA4, LAGE3, TYRP1, TMPO, PPA1, AREG, ISG15, JCHAIN, DCLK1, CD47, FHL1, SPP1, PRSS2, SLC5A6, LRRC17,
NOP56, H4C3, CAPN3, F12, PCNA, TFDP1, HNRNPAB, EGR3, EZH2, CDK2, MYC, DCTPP1, CLTB, LOXL1, SRSF7, EIF4EBP1, BRCA1, OAT, TACSTD2, ACTN1, RFC2, FABP5, MCL1, ASNS, CTPS1,
MYBL1, LGALS4, PAFAH1B3
